CPC006 MCF7 6H-vorinostat-11.1
Homo sapiens, Enrichr library LINCS L1000 Chem Pert

Set type: genes differentially expressed after treatment with a drug or compound
Resource: https://clue.io/

Up-regulated or higher (221):
EXOC7 ATXN10 CEP72 AGPAT1 ANKMY1 GSC2 XIST MXI1 NFIB MPIG6B ALAS1 DBH DHRS12 TBC1D9B DMTN GNAI2 GRK6 BAX NPTN ESRRA ZXDB AQP4 KIF18A MELK CACNA1D
EPOR CA12 ALDH18A1 TCP11L1 CCND2 FZD9 GADD45A RIPOR1 VCAM1 NOP14-AS1 EIF2D WWC2 SPIDR HIGD1B ASS1 CASQ2 LIN7A DDX52 ATXN2L ITGB4 DUSP22 DLGAP2 REX1BD CHMP4A CRISP1
ALAD DNASE1L3 CDKL3 NR4A3 CCNA1 TCP10L3 CD27 POGLUT2 FBXO24 OGFRL1 PPP6R1 GUCY1B2 FOXO4 CD163 IRS1 PPP2R5D ATP7A AKR1C2 BAP1 ZXDC BTF3 ZNF586 FRS2 ANKRA2 HTR5A
FBL C10orf95 GRM1 FN1 SLC17A7 CREBL2 GZMK CLU AURKA CSNK1G2 MCOLN1 PTPRC FOSL2 PRPF18 CDK13 HIC2 KRT10 CRH ASRGL1 TRIM2 EPS8L1 AMDHD2 DCLK1 PLXND1 GUCY1B1
AKR1C3 PTK2B ATP6V0A1 CDS2 CD8B C9orf40 GSTM1 CNPPD1 CTNNA1 COL18A1 CACNA1F APBB2 CLEC16A AP1S1 BNIP3 COPS7B PAGR1 DST MAPKAPK5 CD164 ADCK2 ABR ALDH1B1 ATP6V0A2 APLNR
ANK1 COL1A1 NOTCH1 TFDP2 DNAH3 TCF20 CFH CPNE6 CHRNA2 ASPM ARHGAP28 MAP3K4 LST1 CYBB ARHGEF18 ETV2 CD300A RAB3GAP2 CD2BP2 CHRDL1 GPER1 GTSE1 F10 CA5BP1 PPP1R3D
ARL4C APIP BIRC2 ADAM23 CCL19 CEP68 PLPBP ADCYAP1 C2CD2L APOE CCR9 ANGPTL2 CYP2A6 PID1 CHIT1 ARFIP2 PPIG PACSIN3 TEDC2 ABCC3 AVP LONP2 APLP1 GK GNAI3
H2AX CIB2 GHR ANK2 PROS1 VWA7 KAT2B CCL8 HSPH1 CALCRL ZNF91 FSHB HERC6 COPS8 IGHM CDKN2A HFE NPM1 RASA1 APBA1 C6orf120 DSG2 LHCGR NEU2 HBS1L
NAXD DR1 ACADL GTF2H3 GRN ERBB3 DAPK1 CCNA2 DUSP1 CUL4B CAPN1 DPM2 CD3E ITFG1 H2BC8 CLASP2 ENSA DNMT3L ELP4 GRIP2 ACOX3

Down-regulated or lower (172):
TRAPPC6A, EPHA3, EMILIN2, ZYX, DNAJC6, TMCO1, HHEX, MYO10, LPGAT1, RECK, ARHGEF17, AASDHPPT, MNAT1, ZNHIT2, ZNF839, ACTN2, CEP57, ACTR2, AP1M2, CGGBP1, RAC2, FHL2, NALF2, TIAM1, ATP2C1,
ADSL, DTX3, CLCNKB, DNTTIP2, ALDOC, JPT2, ASF1A, ZNF783, ACO2, INTS15, HAUS5, ARAP2, DAXX, MOG, TRIO, ATP2B2, CLIC3, GAL, ZPBP, ACTR5, FBXO11, CASP3, CREB3L1, EYA2, ARHGEF12,
CBX3, CDK5RAP3, NOC2L, CASP1, BMP4, CTSE, SMNDC1, DSP, NOSIP, DOCK6, ZSCAN16, RPAP1, PRB1, BLK, HRH3, ZNF79, DNAJC4, ERG28, ZSCAN12, DEGS1, HFE, ZP2, PCM1, CASP6, PVRIG,
CHCHD7, NUSAP1, HMG20B, KBTBD2, RAB3GAP1, OXA1L, DKK3, ZNHIT3, ADD3, CALM1, NUS1P3, ZRSR2, ZNF93, ELK4, ABHD4, CHD3, CISD1, DICER1, P2RY13, USP14, ASMT, SESN1, DNM2, NPRL3, LOC100170939,
DIMT1, HLA-DMA, ZNHIT1, DIPK2B, PRDX6, CTRL, DKK4, CD244, ATP6V0C, KCND3, GNG11, ATG9A, ATP9A, METTL4, B4GALT7, CCHCR1, DNAI2, CBLB, ERAP1, TCERG1, AAK1, FAM171A1, DNAH17, ZNHIT6, CDC42EP2,
RFX5, XPNPEP1, PRR15L, AGK, DMP1, DBP, TSPAN3, KCNK5, HEMK1, ADCY2, CD4, LINC01565, EDA, DPYD, IFNA2, FGFR2, CMKLR1, ALX4, TLN2, MTDH, CD3G, PUM2, ZNF84, DPH5, VAV3,
KRT8P12, EIF4A1, CSPG5, METRN, PTPRK, TUBB6, ZNRF4, ARHGAP32, POLR1HASP, ARHGAP25, ALX3, B3GALT1, ARID4B, ASGR1, DMAC2L, NIPSNAP1, ATP2A3, FERMT2, PSMC6, FDFT1, CCNT2, GPR161
